# ZNF85 (DataSet_01_126)

Organism: Homo sapiens
Source: KnockTF
Method: differential expression after knockdown or knockout of a transcription factor or cofactor; direction is not given

Most changed genes, in the source's order (500):
POSTN, MMP1, PHYHIPL, SLFN5, CHRM2, SUMO1P3, MC4R, GLIPR1, KCND2, IL1R1, CALM2, SLC25A33, FZD6, TGFB3, KBTBD8, ST13P4, TUBA1B, SNTG1, TRPA1, SFRP1, GASK1B, TMEM100, RAP1B, CXCL12, RTTN,
SI, RBM11, COXFA4, TRAPPC2, HAND1, MYADM, GBP4, BAMBI, ALCAM, CALB1, RNF125, WDFY1, IDH1, ABRACL, MT1L, IFI30, ACTA2, KRT17, CXCL11, TMCO1, BMAL2, STMN3, SLC25A51, SPACA5, TRAF5,
IGDCC3, LRRTM2, KIF5C, CXADR, GINM1, AGBL3, BRD7P3, SETD7, PRPF40A, MTBP, TIPARP, IFITM3, LIMS1, KIF20B, SLC44A2, NCAM2, CYP2A6, NCAPG, NEK7, PCDH11X, SMU1, OR4N4, KLRA1P, CDH11, DBF4,
RPL15, LIFR, ELOVL4, MYO1B, SERPING1, AKTIP, FBN1, ATAD2B, CREB3L1, CUL4B, ARK2N, STX19, CXCL10, DDAH1, CNIH3, ANKRD30BL, ACTG2, NDRG1, ARFGEF3, RAMP2, TSLIG1, CEP70, OR1E2, PLPP3, PHTF2,
PPP1R3A, CDK1, STYK1, ARHGAP12, PLCE1, MR1, GNAI1, ZNF525, KIF14, TGFB1I1, DECR1, RRM2, IGFBP7, TMEM87A, CCNE2, REV3L, USP44, MYL9, DPH3, TUBA4A, SVBP, RAB23, HPSE, CX3CR1, GDAP1,
CCN2, NEK3, MDK, QTMAN, ZC3HAV1L, ANGPTL2, MOB1B, LYST, MCOLN3, TENM1, CPE, KATNAL1, KMT5A, INSIG1, PRSS1, TAGLN, CENPU, FZD7, PBK, TC2N, DOCK4, SERF1A, L3MBTL3, PATJ, LAMP3,
F3, CCN1, OBP2B, LRRC40, POPDC1, PBX3, CCDC112, SLC2A1, HSPA12A, KRT8, B4GALT1, ENOPH1, AMIGO2, GAS2L3, CHRM4, RNF152, MAP2, PCDH17, NT5C1A, FNBP1L, HEY1, PGM2L1, STOX1, HPGD, H3C1,
FANCI, BNIP2, ATAD2, TTLL7, CLDN1, CETN3, ANOS1, CHST2, SMPD3, PLAAT3, ZNF385D, SLIT3, DEPDC1, C5orf15, ZNF28, TIGD2, RHOBTB3, TPMT, ACAA2, LRRCC1, GJD2, H2BC6, RASEF, TMBIM1, GLS,
EMILIN2, ACBD7, KIF5B, ZC2HC1A, TTK, PRKAB2, UBA5, OAS1, NFKBIZ, EPHA6, PPP3CB, ATP8A2, STX7, MRGPRD, ABCA5, RTKN2, MAN2A1, NTN4, JPX, WDR26, RHOXF2, KPNA5, KCNMB2, SERPINF1, PLA2G4A,
TIPIN, LIN7C, GRIK2, ATL3, ACSM2B, VANGL1, PSG7, DGKH, CYP4A22, UBE2E2, PAPSS2, UGP2, IL1RAPL1, RTN2, CBLL2, EML4, LMO7, LOC442454, GALNT9, CTSL, RIF1, SLC2A10, CHPF, PYROXD1, VRK1,
TAC1, WRN, RPL23AP64, SPAST, BICC1, DMXL1, ANP32E, CISD1, NUP54, RRAS, CCDC80, IFI35, PERP, CD8B, E2F5, PSG9, CTSO, CASP6, NHLH2, EIF4E, ARHGAP11A, CREB3L2, CHORDC1, TMEM60, ZBTB20,
ENPP1, PIEZO2, DCAF6, BTBD3, WDPCP, ARB2A, OR5AK2, FERRY3, SPCS3, TNC, LATS2, NDUFB3, HTR1B, DNAH14, NBEAL1, ECE1, DAB2, ZDHHC20, BMPR1B, TRIP13, OSTCP1, CNR2, NUF2, SLC7A5, BRMS1L,
LHFPL6, ARRDC3, OR2H2, FAM13B, SIX1, KANSL1L, RPS10P7, HLA-DPB1, C6orf62, HLA-DRB5, SSX2IP, MAP1B, SPC25, CD74, SNX16, RCBTB2, SLC35A5, MDH1, OXCT1, CIP2A, BBS7, LURAP1L, TOP2A, NRDC, AMN1,
STX11, OR6K2, GNB4, OR6K3, RWDD4, NEU2, ABITRAM, WSB2, DMXL2, SECTM1, AIDA, CRYGN, TMEM45A, KLF10, WDHD1, SENP2, CCNB1IP1, PEG10, C2CD2L, BATF2, RPSA, TRAPPC11, TARDBP, IFRD1, NUDT14,
KPNA3, H4C3, MOV10, GBGT1, SMOC2, MT4, ACADSB, PPP4R2, TIA1, IPO8, WNT5A, SLC31A1, PRLHR, NMI, C14orf39, NEMF, SCAMP2, TAPT1, ACHE, CAMK4, GPR22, NDC80, HSPB3, LOC348840, NR1D2,
H4C13, B3GNT1, ANLN, HSPB1, CYP1B1, ODF2L, ADGRB1, KHDRBS3, MACIR, FNTB, ADH1C, TLR5, TNFAIP3, MAMLD1, NCEH1, MTF2, CDCA8, RASL11A, PLAC8, AHR, LEF1, LY6H, OR6N2, CAPN2, MND1,
HMGB2, IGDCC4, DSTNP2, DLEU2, CCRL2, CSH1, IFITM1, BCAM, CENPK, ABCD3, ISLR, FAM111B, VPS54, DDHD1, E2F8, RPL31, SPIRE1, NFATC1, CCNT2, FYCO1, OTOP1, PCDH10, FBXO5, SECISBP2, MBOAT2,
KRTAP4-5, ATP5F1E, FAM114A1, BMP8B, CMTM3, LAMC1, CHD1, NTM, MRS2, EIF4B, KDELR3, RPL35, CSMD3, LINC02915, DCK, SYNE2, ATP2B1, TEX30, SPDYE1, SLC35A3, ZNF570, CCNC, SPINT3, HLA-L, RELCH,
C1orf21, SZRD1, THOC1, SCD5, LNX2, DKK4, PCSK1N, ACOX1, SORCS1, ATPSCKMT, IMMP1L, ZNF99, CEP44, KIF1B, TOMM20, HECTD2, TXNDC12, OR6V1, WBP4, BLTP3B, ANKRD50, CCKBR, LIN7A, CAVIN1, EFNB3,
CCDC18, TEX9, ZNF718, HLA-F, EGFR, CFB, FBXO28, ZBTB5, GLDC, RAP1GDS1, ZYG11A, PRKAG2, ARHGDIB, TBX20, RD3, IDI1, RAF1, CNN2, H4C6, MORC3, CENPF, DNM3, ZG16, IQGAP3, LOC84931
